Experiment: BHLHA15 KO MOUSE GSE3644 CREEDSID GENE 785 UP
Species: Mus musculus (genes given as human orthologs)
Database: ChEA3 benchmark signatures
Content: genes that go up after a single transcription factor is knocked out, knocked down or overexpressed (GEO study)

Genes (416):
STT3B CTNNB1 ITM2B RPL14 RPL10 TRIM28 PLK2 RPL4 ACTB EEF1A1 ESD RPS23 CRELD2 ANPEP NDUFA6 NDUFA1 OAT CYSTM1 COPE SUCLG1 HSPE1 GC MT1A SESN1 HNRNPU
RBBP7 FAU RPS9 HNRNPA3 CCKAR XBP1 MCFD2 HGFAC EIF4H HP1BP3 ATP6V0C WARS1 GNS HADHB CPT1A UBA52 RPL28 RPL21 PTMA EEF1B2 ARHGDIA PAH SMARCA1 PABPC4 RHBDF1
CD24 GSTO1 CCNL2 SPTSSA GATM ACTG1 PABPC1 CYB5A TMEM97 RPS26 HPGD EDEM1 LRRC59 PDHA1 LGALS1 SPP1 TMA7 SH3BGRL3 HSP90AA1 FHL1 H3-3B RPL23A RPS25 GOLGA7 SLC38A3
TRAPPC10 RPL3 SLC25A5 OGFOD3 SERINC3 GUCD1 RP9 JUND ATP5F1B RPSA AHCYL1 NAT8 RPL34 CISH SLC25A3 FAH NAXD STARD10 PRDX1 POR GALK1 ATP5MF MBNL1 ARL1 PCBD1
STUB1 PPIA IPO7 FLNB NDUFC2 GDI2 SLC7A8 TMED2 CD81 GGH COX6C RPS5 ASB11 PLIN4 GAPDH FETUB ERO1A DDOST SNX17 PTF1A VPS28 RPL35A TMBIM4 GCSH CHST2
RPL13 PAICS RPL12 NDUFB11 PIGQ TECR NPM1 COX7A2L TAGLN2 DAD1 LBH TMEM131 NT5DC3 RPL39 CHP1 METAP2 TMEM50B HSP90AB1 TLE6 VCP HSPA8 GSTM2 NDUFS2 RPS14 TFG
COX4I1 RPL10A SDS OCLN LUC7L2 NDUFS6 NME2 SNX3 ARID1A YWHAE TM9SF2 TOMM6 SSR3 RPL23 CLTC PTDSS1 NUCLEOLIN CHCHD2 RPL36A CNBP CLDN7 RABAC1 RAP1GAP RPL27 PLPP3
PCBP2 SEC23B GNG5 CS HMGCS2 PIGA FTH1 TIMM13 RPLP2 DSTN RPL36 EIF3H RPL26 CUZD1 CCNI SNHG5 SEL1L CANX LARP1 RPS2 CHMP4B RELA EIF4B KIF21A RACK1
HADH NTN1 TMBIM6 ECI2 EIF4A1 RPL13A FKBP9 NDUFA3 SDF2 AHCY GNMT SELENOT COX6B1 SLC41A1 HSPA5 GORASP2 PSMA3 TIMM23 RPS21 COX8A GSTM5 CCT6A TOMM20 GLUL RPL7A
RPL22 CALR ATP5PF IFRD1 HIBADH MRFAP1 EEF1G GHITM RPL38 HSPD1 RPLP0 MDH2 RPS15A SYVN1 ATP5PD RPS20 ETFA TTR CLU ATP5MC3 MOXD1 C1QBP MAN2A1 RPS3 CYC1
NDUFV3 HPCAL1 MTX1 RPS7 DCN MAGT1 RPL24 ANP32B RPS29 NDUFA13 RPS18 UQCRC1 PEBP1 GAMT OAZ1 ADSS2 MANF PPIB VDAC2 RPS27A MAT2A EIF4A2 SLC35D1 CDC50B HNRNPK
MATR3 RPLP1 EEF2 LPL ITPRID2 NRTN TCP1 CD164 ACAT1 EIF3K IFI30 UQCRH RPL36AL HSP90B1 VSIG2 CLDN10 PAIP2 SRSF5 MDH1 CAPNS1 EI24 SWI5 RPL35 ACADVL PIGF
RETREG1 SEC62 PSME1 FUS RPL27A CEPT1 RPL5 RPL22L1 RPL11 DAP LDHA NDUFA12 DBT HECTD1 RGS11 LAMP1 TMEM230 PLEKHB1 EDEM2 SLC3A2 ETFB RPL7 ARHGDIG USE1 COX5A
LRRC58 RPL6 RPL9 UBAP2 UQCRB ATP5PB BEX3 SDF2L1 RND2 GLUD1 RAD23B LAPTM4A ATP6V0E1 MT2A VTN KLHL26 ATP5F1D RPL15 EIF3G EIF3F GSTK1 RPL19 RAB2A RPS10 RNASE4
SDHA RPN2 RPS4X GSTM1 MID1IP1 MORF4L2 MIF TCEAL9 RPS17 IMP3 PSENEN IAPP NDUFS8 CCT2 HERPUD1 HMGB1 GCG NACA PFN1 COX6A1 PRPSAP1 RPS8 NOP10 TLE5 AKR1A1
CBLIF COPA AAMP TCEAL8 EIF2B2 ATP5F1A RPS15 RPL18 H1-2 GTPBP2 MORF4L1 SUN2 PDIA3 RPL8 RNH1 SRSF6 RPL37A RPS11 SDHD TUBA1B EIF3E RPS28 NDRG2 ZBED5 ALDH1A1
IVNS1ABP MALAT1 TSC22D1 NONO GAS5 NDUFA7 GDE1 COX7A2 TXNIP B2M VEGFB DNAJB11 GSN ATP6AP2 FKBP5 TMSB4X
